# Triamcinolone_NCI-H2347

Organism: Homo sapiens
Source: Harmonizome dataset Tahoe Therapeutics Tahoe 100M Perturbation Atlas
Set type: drug perturbation
Association: gene-drug perturbation associations by differential expression of gene following drug perturbation
Measurement: gene expression by RNA-seq

Triamcinolone perturbation in NCI-H2347 cell line (Tahoe Therapeutics)

Increased expression (100):
PLEC, MT2A, ACTG1, MYH9, VEGFA, ERRFI1, EEF2, BIRC3, MACF1, PABPC1, AKAP13, DSPP, FKBP5, KRT18, HOMER2, FLNB, LPP, P4HA1, ATP2B4, KRT8, PHLDB2, TPM3, EPS8, EGR1, MSN,
TANC2, DPP4, HNRNPA1, LAMB3, HSPA8, FGD4, PTPN12, MMAB, CSNK1A1, TOP1, PRRC2C, TAOK3, YAP1, IL6ST, DYNC1H1, SIPA1L1, BCL2L1, POTEF, AHNAK2, APLP2, MCL1, WNK1, ELL2, IGF2BP2, BASP1,
HNRNPH1, ZBTB20, UBE2E2, EGFR, KRT7, PSEN1, SSBP2, KLF6, ANXA2, AHNAK, ATP1A4, EIF4G1, BRD2, FN1, SGPP2, LHFPL2, ASAP1, MBNL1, CFLAR, CTSB, PTPRF, ESYT2, AREG, ITPR3, UGP2,
FCHO2, SCNN1A, DOCK5, MICAL2, FUS, RPL3, EFNA5, FLNA, SET, IQGAP1, GOLGB1, MT1E, RCOR1, TJP1, EIF3A, WSB1, SEMA3B, NIBAN2, MAP3K13, ERBIN, NEBL, RAPH1, SPTAN1, AGAP1, UBE2E1

Decreased expression (100):
HSPA5, GAPDH, ERO1A, ASPH, GRB10, FTL, HMGA1, DCBLD2, NAMPT, SLC5A3, GPRC5A, TSC22D2, TM4SF1, FNDC3B, MBOAT2, NPEPPS, ITGA2, RBPJ, TMSB10, TPT1, PLAU, PGK1, SQSTM1, PTMA, FAM13A,
ALCAM, ATP1B1, FAM3C, RPL35A, CD2AP, FAM162A, SEMA3A, RPL34, LIMCH1, MAP4K5, YWHAZ, GARS1, SCD, UBA6, KMT2E, IGFBP3, ZNF292, MRPS6, GNAS, SLC38A1, RPS19, ISG15, CD46, RPLP1, DTNA,
RPS24, EPCAM, CD47, ENO1, TOP2A, ARHGAP29, CLIP4, MXD1, TXNRD1, COXFA4L3, LMO7, CSTB, RPL32, CDC73, S100A6, CPNE8, LMAN1, SMURF2, SOX4, NDRG1, TFG, SAMD4A, RPS23, PPARD, PRRC1,
OSBPL3, USP3, CCND1, RPLP2, CDK17, MARCHF6, TMEM123, CAPN2, TMEM263, VIM, MYO6, RNF145, CDC50A, RPL27A, RPL12, TBL1XR1, RPS6, MSI2, TKT, RLF, DSCAM, G2E3, SH3KBP1, QKI, TMSB4X
